AD-40-WB93_0.01uM
Homo sapiens, Harmonizome dataset NIBR DRUG-seq U2OS MoA Box Gene Expression Profiles

Dose=0.01uM, Avutometinib, MEK1 Inhibitors targeting MAP2K1 (Novartis, 16719221)

Link: https://pubchem.ncbi.nlm.nih.gov/compound/16719221
Set type: drug perturbation
Association: gene-drug perturbation associations by differential expression of gene following drug perturbation
Measurement: gene expression by RNA-seq

Increased expression (2):
DNAJA1, UBA1

Decreased expression (1):
COTL1
